CPC014 MCF7 6H-BRD-U74615290-10.0
Homo sapiens, Enrichr library LINCS L1000 Chem Pert

Set type: genes differentially expressed after treatment with a drug or compound
Resource: https://clue.io/

Up-regulated or higher (20):
- AKR1A1 (aldo-keto reductase family 1 member A1)
- AKR1B1 (aldo-keto reductase family 1 member B)
- AVEN (apoptosis and caspase activation inhibitor)
- CAPN10 (calpain 10)
- CCND2 (cyclin D2)
- CCR1 (C-C motif chemokine receptor 1)
- COPZ1 (coat protein complex I subunit zeta 1)
- EI24 (EI24 autophagy associated transmembrane protein)
- ENDOU (endonuclease, poly(U) specific)
- FAM234B (family with sequence similarity 234 member B)
- GOLGA2 (golgin A2)
- ITGB4 (integrin subunit beta 4)
- MIS18A (MIS18 kinetochore protein A)
- NPR1 (natriuretic peptide receptor 1)
- NRP1 (neuropilin 1)
- PPP2R5D (protein phosphatase 2 regulatory subunit B'delta)
- PTPRC (protein tyrosine phosphatase receptor type C)
- SYK (spleen associated tyrosine kinase)
- TBX10 (T-box transcription factor 10)
- ZRSR2 (zinc finger CCCH-type, RNA binding motif and serine/arginine rich 2)

Down-regulated or lower (30):
- ADGRG3 (adhesion G protein-coupled receptor G3)
- ALPK3 (alpha kinase 3)
- AMPD1 (adenosine monophosphate deaminase 1)
- AMZ2 (archaelysin family metallopeptidase 2)
- ANKRD36BP2 (ankyrin repeat domain 36B pseudogene 2)
- ARHGAP28 (Rho GTPase activating protein 28)
- BCAR3 (BCAR3 adaptor protein, NSP family member)
- BECN1 (beclin 1)
- BTN3A3 (butyrophilin subfamily 3 member A3)
- CA12 (carbonic anhydrase 12)
- CD80 (CD80 molecule)
- CDT1 (chromatin licensing and DNA replication factor 1)
- CEP112 (centrosomal protein 112)
- CLEC1B (C-type lectin domain family 1 member B)
- CSGALNACT2 (chondroitin sulfate N-acetylgalactosaminyltransferase 2)
- DNM3 (dynamin 3)
- DSG2 (desmoglein 2)
- ESRRA (estrogen related receptor alpha)
- GNPDA1 (glucosamine-6-phosphate deaminase 1)
- GZMB (granzyme B)
- IARS2 (isoleucyl-tRNA synthetase 2, mitochondrial)
- IL6ST (interleukin 6 cytokine family signal transducer)
- KLHL21 (kelch like family member 21)
- NAXD (NAD(P)HX dehydratase)
- NUSAP1 (nucleolar and spindle associated protein 1)
- PIK3R3 (phosphoinositide-3-kinase regulatory subunit 3)
- PLEKHH3 (pleckstrin homology, MyTH4 and FERM domain containing H3)
- TP53BP1 (tumor protein p53 binding protein 1)
- TSPAN3 (tetraspanin 3)
- TUBB6 (tubulin beta 6 class V)
